GSE196117 1 V 0 CLARITHROMYCIN HUMAN
Homo sapiens, Enrichr library RummaGEO DrugPerturbations 2025

Study: GSE196117
Set type: genes differentially expressed after treatment with a drug or compound
Resource: https://rummageo.com/

Up-regulated or higher (1333):
ABCC5, ABHD12B, ABHD13, ABHD16A, ABHD5, ABI1, ACAA1, ACAP2, ACOT13, ACOX1, ACSL1, ACSL3, ACSL4, ACSS3, ACTN1, ACTR2, ACTR3, ACVR1B, ADAM10, ADAM17, ADAM8, ADAM9, ADAMTS2, ADAMTSL4, ADAP1,
ADCY4, ADGB, ADGRE1, ADGRE2, ADGRE5, ADGRG3, ADIRF, ADM, AFF2, AFTPH, AGFG1, AGO4, AGPAT2, AGTPBP1, AGTRAP, AHCTF1, AIM2, AKIRIN1, AKIRIN2, AKTIP, ALCAM, ALDH1A2, ALOX5, ALOX5AP, ALPK1,
ALPK3, ALPL, AMN1, ANKRD13A, ANKRD9, ANLN, ANXA3, AP3S1, AP3S2, AP5B1, APAF1, APBB1IP, APBB2, APH1B, APMAP, APOBEC3A_B, APOBR, AQP9, AREL1, ARF4, ARFGAP3, ARFGEF1, ARHGAP24, ARHGAP26, ARHGEF11,
ARHGEF40, ARID4A, ARID4B, ARID5A, ARL11, ARL8A, ARLN, ARMC12, ARMH2, ARPC1B, ARPC2, ARPC3, ARPC5, ARRB2, ASAH1, ASAP1, ASH1L, ASPH, ASPM, ATF6, ATF7, ATG2B, ATG3, ATP11A, ATP11B,
ATP13A3, ATP23, ATP5F1E, ATP5MJ, ATP5PF, ATP6V0D1, ATP6V0E1, ATP6V1A, ATP6V1B2, ATP6V1C1, ATP6V1E1, AZIN1, AZIN2, B2M, B3GNT2, B4GALNT2, B4GALT1, B4GALT5, BAMBI, BASP1, BAZ1A, BCAP31, BCAT1, BCL10, BCL11B,
BCL2A1, BCL2L11, BCL3, BCL6, BCLAF3, BEND7, BIN2, BLOC1S2, BLTP3B, BNIP2, BRAF, BRCA1, BRIP1, BROX, BRWD3, BTBD19, BUB1, C11orf91, C1GALT1C1, C1QB, C1QC, C1RL, C2orf69, C3orf62, C5AR1,
C6orf62, C9orf72, CA12, CA4, CAB39, CACNA1E, CALB1, CAMKK2, CANT1, CAP1, CAPN13, CAPZA1, CAPZA2, CARD16, CARD6, CARS1, CASC3, CASP1, CASP3, CASP4, CC2D2A, CC2D2B, CCDC126, CCDC17, CCDC186,
CCDC28A, CCDC62, CCDC69, CCDC71L, CCDC87, CCIN, CCM2, CCNDBP1, CCNE2, CCNG2, CCNJL, CCPG1, CCZ1B, CD177, CD274, CD53, CD55, CD58, CD59, CD82, CDA, CDC25C, CDC42EP3, CDC6, CDCA2,
CDK14, CDKN2D, CDKN3, CDS2, CEACAM4, CEACAM7, CEBPB, CEBPD, CEBPZOS, CEMIP2, CEP170, CEP295NL, CERT1, CFAP58, CFAP73, CFLAR, CGAS, CHD7, CHEK1, CHIC2, CHMP1B, CHMP2A, CHMP5, CHPT1, CHSY1,
CHUK, CKAP2L, CKLF, CKLF-CMTM1, CLASP1, CLDN12, CLEC1B, CLEC4D, CLEC4E, CLIC1, CLIP1, CLMP, CLPS, CLRN1, CLSTN1, CMTM1, CMTM6, CNEP1R1, CNIH4, CNTLN, COL4A5, COQ10B, COQ7, CORO6, COX7A2,
COX7B, CPEB3, CPEB4, CR1, CRADD, CREB5, CREBRF, CREM, CRISPLD2, CSF2RA, CSF2RB, CSF3R, CSGALNACT1, CSGALNACT2, CSNK1D, CSRNP1, CST7, CSTA, CTBS, CTDP1, CTSD, CUL3, CUTC, CUX1, CXCR1,
CYB5R4, CYBC1, CYBRD1, CYP1B1, CYP7A1, CYRIA, CYRIB, CYSTM1, CYTIP, CYYR1, DAAM2, DACH1, DAND5, DBI, DCP2, DCPS, DCTN4, DDAH2, DDIT3, DDX3X, DDX43, DDX59, DDX60L, DECR1, DENND10,
DENND3, DENND5A, DEPDC1B, DERA, DGAT2, DHRS13, DHRS7, DHRS7B, DHRS9, DHTKD1, DHX40, DICER1, DLC1, DLGAP5, DMAP1, DNAH14, DNAH17, DNAI7, DNAJC25-GNG10, DNAJC3, DNAJC5, DNASE1L1, DNTTIP1, DOK3, DPH3,
DPY19L3, DPYD, DRAM1, DRC1, DSE, DTX2, DUSP12, DYNLT1, DYRK1A, DYRK3, DYSF, DYTN, E2F3, EBLN2, ECE1, ECHDC3, EGFL7, EGLN1, EIF4E3, EIF4G3, ELF2, ELL2, EMB, EMC2, EMILIN2,
ENTPD1, EP300, EPAS1, ERGIC1, ERGIC2, ERLIN1, ERO1A, ETFBKMT, ETS2, EVI2A, EVI2B, EXO1, EXOC6, EXT1, F5, F8, F8A1, FADD, FAM13B, FAM174B, FAM209A, FAM53C, FAM8A1, FAR1, FAR2,
FBXL3, FBXL5, FBXO11, FBXO30, FBXO33, FBXO38, FBXO40, FCAR, FCER1G, FCGR2A, FCGR3B, FEM1C, FES, FEZ2, FFAR2, FGD4, FGFR1OP2, FGR, FHDC1, FHIP2A, FKBP1A, FKBP5, FKBP9, FLCN, FLOT1,
FLOT2, FLT1, FLT3, FNDC3B, FNIP1, FOS, FOSL2, FOXN2, FPR1, FPR2, FRAT2, FRMD3, FTH1, FUT7, GABARAPL1, GABARAPL2, GABRR2, GADD45A, GADD45B, GALNT14, GALNT15, GAPVD1, GARIN1A, GAS7, GASK1A,
GCA, GCLM, GCNA, GGH, GIT2, GK, GK3, GLIPR2, GLT1D1, GMFG, GMIP, GMPR2, GNA13, GNAI3, GNAQ, GNB2, GNG10, GNG5, GNS, GOLGA7, GOLM2, GPBP1L1, GPCPD1, GPNMB, GPR160,
GPR176, GPR27, GPSM2, GPSM3, GRB10, GRB2, GRINA, GSTO1, GSTO2, GTF2B, GTF2H2, GTPBP1, GYG1, H2AC21, H2AC6, H2BC21, H3-3B, H4C15, HADHB, HAT1, HAUS4, HBP1, HCK, HCLS1, HDAC4,
HEBP2, HECA, HEXIM1, HHATL, HHEX, HIF1A, HIGD1A, HIPK1, HIPK3, HLX, HMGB2, HMGCR, HMMR, HNRNPH2, HOMER2, HOOK3, HPCAL1, HPGD, HPSE, HRH2, HROB, HS2ST1, HSD17B11, HSD17B12, HSDL2,
HSPA1L, HSPA6, HSPBAP1, HSPE1-MOB4, HTATIP2, HYAL2, HYCC2, ICAM1, IDI1, IER3, IFITM1, IFITM2, IFNAR1, IFNGR1, IFNGR2, IFNK, IFRD1, IGFL4, IHO1, IL10RB, IL17RA, IL18R1, IL18RAP, IL1B, IL1R1,
IL1R2, IL1RAP, IL1RAPL1, IL1RN, IL33R, IL4R, IL6R, IMPA2, IMPDH1, INHBB, INPP5A, INSIG2, IPMK, IQGAP1, IQSEC1, IRAK3, IRAK4, IRF2BPL, IRS2, ITGAD, ITGAM, ITM2B, ITM2C, ITPKC, ITPRIP,
JAK2, JAK3, JDP2, JMJD1C, JPT1, KBTBD7, KCMF1, KCNE1, KCNE3, KCNH3, KCNH7, KCNJ15, KCNJ2, KCNMA1, KCNS1, KCNS2, KCTD20, KCTD21, KDM3A, KDM5B, KDM6B, KIAA0040, KIAA0232, KIAA0825, KIAA2013,
KIDINS220, KIF13A, KIF14, KIF1B, KIF24, KIF3C, KIF4A, KIF5B, KLF14, KLF3, KLF9, KLHL2, KLHL24, KLHL8, KLLN, KMT2E, KMT5A, KMT5B, KNL1, KPNB1, KREMEN1, LAMB1, LAMP2, LAMTOR3, LAMTOR5,
LASP1NB, LATS2, LBR, LGALSL, LHFPL5, LHFPL6, LILRA5, LILRA6, LILRB5, LIMK2, LIN54, LIN7A, LINGO3, LIPK, LITAF, LMNB1, LMTK2, LOC102724560, LOC124905743, LOXL1, LPAR4, LPCAT3, LPGAT1, LRG1, LRP10,
LRPAP1, LRRFIP2, LRRN1, LSMEM1, LTB4R, LTBP1, LY96, LYN, LYRM1, MACIR, MACROH2A1, MADCAM1, MAEA, MAFG, MAML3, MAN1A1, MAN2A2, MANSC1, MAOA, MAP1LC3B, MAP1LC3B2, MAP2K6, MAP3K2, MAP3K20, MAP3K3,
MAP3K8, MAP4K4, MAPK1, MAPK14, MAPK3, MAPKAPK2, MARCHF3, MARCHF5, MARCHF7, MARCKS, MARK2, MARK3, MAST3, MASTL, MBOAT2, MCAM, MCEMP1, MCL1, MCMBP, MCTP1, MCTP2, MCU, MED12L, MED13, MED13L,
MEF2A, MEFV, MEGF9, METRNL, METTL9, MFF, MGAM, MGAM2, MGST1, MIDN, MIER1, MINDY3, MINDY4B, MKNK1, MLF2, MLLT1, MMADHC, MMP28, MOB3A, MOSPD2, MPZ, MRAP2, MROH6, MS4A6A, MSL1,
MSL3, MSRB1, MSRB2, MTARC1, MTMR3, MTMR6, MTPN, MTX1, MXD1, MXD3, MYBPC3, MYD88, MYL12A, MYL12B, MYL6, MYLIP, MYO1F, N4BP1, NAA38, NABP1, NAIP, NAMPT, NATD1, NBEAL2, NCAPG,
NCF2, NCF4, NCOA2, NCSTN, NDEL1, NDRG1, NDUFA1, NDUFB3, NECAB1, NEDD9, NEIL3, NEK7, NES, NF1, NFAM1, NFAT5, NFE2, NFE2L2, NFIL3, NFKBIA, NFKBIZ, NHLH1, NIBAN1, NIN, NLRC4,
NLRP12, NLRP6, NLRX1, NMI, NOP10, NOTCH2, NOTCH3, NOXRED1, NPEPPS, NPL, NQO2, NRAS, NRBF2, NRDC, NSFL1C, NSUN7, NT5C2, NT5C3A, NTSR1, NUDT16, NUDT19, NUMB, NUP153, OAT, OIT3,
OLAH, OMG, OOSP3, OPLAH, OPRL1, OR2M3, OR9A2, ORM1, ORM2, OSBPL11, OSBPL1A, OSBPL2, OSBPL8, OSBPL9, OSCAR, OSER1, OSTF1, OTULINL, P4HA2, PACSIN2, PADI4, PAFAH1B2, PAPLN, PARP4, PARPBP,
PCMT1, PCMTD1, PCMTD2, PCNX1, PDCD10, PDE4D, PDLIM7, PDZD8, PEAK3, PECR, PELI1, PFDN1, PFKFB2, PFKFB3, PFKFB4, PGAP2, PGM2, PHC2, PHF12, PHF20L1, PHF21A, PHF23, PHF7, PHGDH, PHIP,
PHKA2, PHTF1, PIAS2, PICALM, PIERCE2, PIGU, PIK3AP1, PIK3CA, PIK3CB, PIK3CG, PIM3, PIP4P2, PJA2, PLCG2, PLEKHM3, PLEKHO2, PLGRKT, PLIN3, PLIN4, PLIN5, PLK2, PLSCR1, PLXNC1, POC1B, POC1B-GALNT4,
POMP, PPARG, PPP1CB, PPP1R12A, PPP1R18, PPP1R3B, PPP1R3D, PPP2R3C, PPP2R5A, PPP3CA, PPP4R1, PPP4R2, PPP6R3, PRCP, PRELID1, PREX1, PRKCB, PRKCD, PRKCSH, PRL, PROC, PROK2, PRR13, PRR14, PRSS12,
PSEN1, PSMC6, PSPC1, PSTPIP2, PTBP2, PTBP3, PTEN, PTPN12, PTPRC, PTPRE, PTPRJ, PTTG1IP, PXDN, PXK, PXYLP1, PYGL, PYGM, QPCT, QTMAN, RAB10, RAB11A, RAB1A, RAB20, RAB21, RAB24,
RAB27A, RAB2A, RAB31, RAB32, RAB33B, RAB36, RAB3D, RAB43, RAB5A, RAB5IF, RAB7A, RAB8B, RABAC1, RABGEF1, RAD23B, RALB, RALGAPA2, RANBP17, RANBP9, RAP1A, RAP2C, RAPGEF2, RARA, RASA2, RASGEF1A,
RASGRP4, RASSF2, RB1CC1, RBM44, RBM47, RBMS1, RBPJ, RC3H1, RCOR2, RD3L, REL, REPS2, RFX2, RGS18, RGS19, RGS2, RHAG, RHOA, RHOG, RHOT1, RILPL2, RIN3, RIPOR2, RLIM, RNASEH2A,
RNF103-CHMP3, RNF111, RNF13, RNF130, RNF135, RNF138, RNF141, RNF144B, RNF146, RNF149, RNF175, RNF24, ROCK1, ROCK2, ROPN1L, RPL17-C18orf32, RPS6KA1, RPS6KA3, RRAGD, RRM2B, RSBN1, RSPH14, RSPO3, RTF2, RTN2,
RTN3, RTN4, RWDD4, RXRA, RYBP, S100A11, S100A12, S100A4, S100A6, S100A8, S100A9, S100P, S1PR4, SAMD15, SAMSN1, SAMTOR, SAP30, SAP30L, SBF2, SBNO2, SCAF1, SCD5, SCYL2, SDCBP, SDF2,
SDHAF2, SELENOT, SELPLG, SEMA4A, SEMA4B, SEPHS2, SEPSECS, SEPTIN14, SERINC1, SERINC2, SERINC3, SERPINA1, SERPINA9, SERPINB1, SESN2, SESTD1, SF3B6, SFT2D1, SFXN5, SGMS2, SH2D4A, SH3GLB1, SH3PXD2B, SHKBP1, SHOC1,
SHOC2, SHROOM2, SHROOM4, SIGLEC5, SIGLEC9, SIPA1L2, SIRPA, SIRPB1, SIRT5, SIX3, SKAP2, SLC10A2, SLC11A1, SLC12A6, SLC12A9, SLC15A4, SLC16A3, SLC16A6, SLC1A3, SLC22A1, SLC22A15, SLC22A4, SLC25A24, SLC25A37, SLC25A40,
SLC25A44, SLC26A8, SLC28A1, SLC2A3, SLC36A1, SLC37A3, SLC38A1, SLC38A2, SLC40A1, SLC44A1, SLC49A4, SLC6A6, SLC71A1, SLC7A11, SLC7A8, SLC8A1, SLC9A1, SLC9A8, SLC9D1, SLCO3A1, SLF1, SLMAP, SMAP2, SMARCD3, SMG7,
SMIM3, SNAP23, SNORC, SNTB2, SNX10, SNX13, SNX16, SNX27, SNX6, SOCS3, SOCS5, SOD2, SORL1, SORT1, SOS2, SP3, SPAST, SPDYA, SPI1, SPINK7, SPOPL, SPRY3, SPTA1, SPTLC1, SPTLC2,
SQOR, SRGN, SRPK1, SRXN1, SSH1, SSH2, ST20-MTHFS, ST3GAL2, ST3GAL4, ST6GALNAC3, ST8SIA4, STAG2, STAM, STAT3, STAT5B, STAU1, STEAP4, STK17B, STK24, STRN3, STX11, STX12, STX3, STX7, STXBP3,
STXBP5, SULT1B1, SUMO1, SUSD6, SVIL, SYCP2, SYCP3, SYN2, TAAR1, TAB3, TADA2B, TAF12, TAF7, TAFA2, TANK, TAS2R39, TAS2R40, TAX1BP3, TBC1D14, TBC1D15, TBC1D23, TBK1, TBKBP1, TBXAS1, TCEAL9,
TDP2, TDRD9, TECPR2, TENM1, TESK2, TET2, TFE3, TG, TGFA, TGFBR1, THAP5, THEMIS2, THOC5, TIFA, TIMP1, TIMP2, TINAGL1, TLE3, TLE4, TLK1, TLK2, TLR1, TLR10, TLR2, TLR4,
TLR5, TLR6, TLR8, TM6SF1, TMA7, TMBIM1, TMBIM4, TMCC2, TMCC3, TMED8, TMEM11, TMEM119, TMEM121B, TMEM165, TMEM167A, TMEM167B, TMEM169, TMEM185B, TMEM260, TMEM43, TMEM50A, TMEM59, TMEM70, TMTC1, TMUB2,
TMX4, TNFAIP3, TNFRSF10C, TNFRSF1A, TNFSF10, TNFSF13B, TNFSF14, TNPO1, TOR1AIP1, TOX4, TP53BP2, TP53I11, TPD52L2, TPGS1, TPK1, TPST1, TPST2, TREML2, TRIB1, TRIM25, TRIM33, TRIP12, TRIP13, TRIQK, TRPM6,
TRPS1, TSC22D3, TSEN34, TSG101, TSPO, TTK, TTPAL, TTR, TUBA4A, TUT7, TWF1, TXN2, TXNL4B, TXNRD1, TYW5, UBALD2, UBAP1, UBE2B, UBE2D1, UBE2F, UBE2G1, UBE2J1, UBE2R2, UBE2W, UBL5,
UBR2, UBR5, UBTD1, UBXN2B, UBXN4, UBXN7, UFD1, UGCG, UGP2, ULK1, UNC5A, UNC79, UPP1, USB1, USP15, USP32, USP33, USP35, USP38, USP6NL, USP9X, VAMP3, VAMP7, VAPA, VASP,
VAV3, VCPKMT, VDAC2, VMP1, VNN1, VNN2, VPS29, VPS37A, VPS54, VPS9D1, VSIR, WAC, WASF1, WASHC4, WDFY3, WDR26, WDR47, WFDC11, WIPI1, WTAP, XPO6, XRCC4, XRN1, XTBD1, YIPF1,
YIPF4, YPEL5, YTHDF3, ZBED11, ZBED6, ZC3H7A, ZDHHC17, ZDHHC20, ZDHHC3, ZEB2, ZFAND3, ZFAND5, ZFAND6, ZFP36, ZFYVE16, ZKSCAN7, ZMPSTE24, ZNF106, ZNF148, ZNF219, ZNF222, ZNF267, ZNF281, ZNF319, ZNF396,
ZNF438, ZNF445, ZNF467, ZNF516, ZNF608, ZPLD1, ZRANB1, ZSWIM6

Down-regulated or lower (1265):
A2M AARS2 ABCB1 ABCB8 ABCC1 ABHD15 ABHD17A ABI2 ABI3 ABLIM1 ABLIM2 ABTB3 ACACB ACAD9 ACKR3 ACSS1 ACTL10 ACVR2B ADA ADAM12 ADAM23 ADAMTS1 ADAMTS10 ADAMTS5 ADARB1
ADGRB1 ADGRB2 ADGRD1 ADGRG1 ADGRG5 ADGRL1 ADHFE1 ADORA1 AFG2A AGAP1 AGAP3 AGBL3 AGFG2 AGK AHDC1 AHNAK AIFM3 AIRE AK2 AK5 AKR1B1 AKR1C3 AKR7A3 AKT3 ALDH16A1
ALDH18A1 ALDH3A2 ALG13 ALG2 ALG5 ALS2CL AMIGO1 AMOT ANAPC5 ANGEL1 ANGPT2 ANKAR ANKMY1 ANKRD16 ANKRD36B ANKRD36C ANKRD54 ANKRD63 ANKS3 ANKS6 ANO8 ANO9 ANTXRL ANXA2R AOPEP
APBB1 APOBEC3D APOBEC3F APOF ARHGAP17 ARHGEF10L ARHGEF18 ARHGEF9 ARK2C ARL4C ARMC5 ARRB1 ARVCF ASPSCR1 ATAD3B ATP10A ATP10D ATP8B1 ATRAID AURKAIP1 AUTS2 B3GNT4 BACE1 BACH2 BCAS4
BCAT2 BCL11B BCL2L10 BCL7C BCL9L BICDL1 BIN1 BMS1 BNC2 BRD1 BRF1 BTBD18 BTBD6 BTN3A2 BTN3A3 BUD23 C10orf95 C12orf42 C15orf62 C17orf100 C1orf21 C1QTNF3 C22orf15 C2CD2 C2CD2L
C3orf52 C8orf33 CA5B CABP5 CACNA1C CACNA2D2 CACNA2D3 CACNB1 CACTIN CADPS CALY CAMK2D CAMTA1 CAPN10 CAPN15 CARD11 CARMIL2 CARNS1 CCDC107 CCDC136 CCDC141 CCDC183 CCDC88C CCDC89 CCDC92
CCL14 CCL28 CCL4 CCL5 CCR5 CCR6 CD101 CD160 CD180 CD1C CD1E CD2 CD200 CD244 CD247 CD27 CD300LB CD3D CD3E CD4 CD40 CD40LG CD5 CD6 CD74
CD84 CD96 CDC25B CDHR3 CDIP1 CDK20 CDK4 CDK5RAP1 CDKN1C CELSR1 CEMIP CEP131 CEP164 CEP250 CEP72 CEP78 CETP CFAP298-TCP10L CFAP410 CHCHD6 CHD3 CHD6 CHI3L2 CHIC1 CHLSN
CHMP7 CHST12 CHST4 CHTF18 CIITA CKMT2 CLCC1 CLCF1 CLDN20 CLEC10A CLEC2D CLIC5 CNTNAP1 CNTNAP2 COA4 COL26A1 COL5A3 COL6A1 COL6A2 COLQ COQ10A COQ4 COQ6 CORO1B COX10
CPA5 CPAMD8 CPLX2 CROCC CROCC2 CRTC1 CRYAB CRYGN CRYL1 CSF1R CTNND2 CTPS1 CTSO CTSW CUTA CUX2 CX3CR1 CXCR3 CXCR5 CXCR6 CXXC5 CYB561 CYB5B CYP2U1 CYP4F22
CYSRT1 DAG1 DAZAP1 DBH DCAF16 DCTD DDB2 DDR1 DDX24 DDX51 DEGS2 DELE1 DENND11 DENND2D DEPDC5 DFFA DGKA DGKK DGKZ DHPS DHRS3 DHX58 DIP2A DIS3L DIS3L2
DISP1 DLG5 DNAAF3 DNAAF5 DNAH1 DNAJA3 DNAJB13 DNAJC11 DNAJC30 DNPEP DOCK10 DOCK9 DOK2 DRG2 DROSHA DTHD1 DTX3 DUOX1 DUSP7 ECHDC2 ECI2 EDARADD EDC4 EDDM13 EEIG1
EFNB1 EHF EIF2B2 EIF2B5 EIF3F ELOVL4 ELP2 ELP3 ELP6 EMC1 ENGASE ENHO ENO2 ENOSF1 ENTPD8 EOMES EP400 EPB41L2 EPHA2 EPHA4 EPPK1 ESRP2 ESYT1 ETS1 EVL
EXD3 EXOG EXOSC10 EXOSC2 EXOSC6 EXOSC7 FA2H FABP3 FAHD2A FAHD2B FAM117B FAM120C FAM171A1 FAM186B FAM43A FAM53B FAM78A FANCF FANCG FARS2 FASLG FAT4 FBXL16 FBXL6 FBXO21
FBXO25 FBXO31 FBXO41 FBXW10B FCER1A FCGBP FCMR FCRL6 FGFBP2 FGFBP3 FGFRL1 FGL2 FIGNL1 FIGNL2 FKBP11 FLRT1 FLYWCH1 FMNL3 FN3KRP FNBP4 FOXK1 FPGS FXYD2 FXYD5 FYCO1
FYN FYRD1 GAL3ST4 GALM GAN GARNL3 GATA3 GATB GBP4 GCNT4 GCSAM GDAP1L1 GDF11 GDF7 GEMIN4 GEMIN5 GEMIN8 GFER GGA2 GGN GGT7 GIPC1 GKN1 GLI3 GLOD4
GLYATL2 GNAO1 GNB1L GNLY GOLGA6L9 GOSR2 GPC1 GPHN GPR151 GPR174 GPR183 GPR20 GPR55 GPR75 GPRASP1 GRAPL GRK5 GRPEL2 GSDME GTF2H4 GZMA GZMB GZMH GZMK HABP4
HADH HAUS7 HDAC9 HEATR9 HEG1 HEMK2 HERC6 HHAT HIC1 HIC2 HINT2 HIVEP3 HLA-DMA HLA-DMB HLA-DPA1 HLA-DRA HLA-DRB1 HLA-DRB3 HLCS HLF HMOX2 HOMEZ HOXB3 HOXB4 HRAS
HSD17B4 HSD17B7 HSH2D HTR3A HVCN1 ICA1L ID3 IFFO2 IFI6 IFIT1 IFT38 IKZF2 IKZF3 IL10RA IL11RA IL12RB2 IL18BP IL21R IL24 IL2RB IL4 IL7R IMMP2L INO80E INPP5E
INTS11 INTS14 ISG15 ISG20 ISM1 ITFG2 ITGB7 ITK ITPKB ITPR3 ITPRIPL1 IVD JADE2 JAKMIP1 JMJD4 JMJD7-PLA2G4B JRK JUP KANTR KAT2A KCNC1 KCNK6 KCNQ5 KCTD10 KCTD15
KCTD7 KDM2B KIF21A KIFC2 KLF12 KLHDC4 KLHL17 KLHL25 KLHL3 KLHL42 KLRB1 KLRD1 KLRF1 KLRG1 KLRK1 KMT2A KNOP1 KRABD4 KRTAP10-2 KRTAP5-1 LANCL1 LARS2 LAS1L LAX1 LCK
LDAH LDB2 LENG8 LGALS3 LGR6 LIM2 LIMD1 LIN52 LINGO2 LIPE LLGL1 LLGL2 LMF1 LMO7 LMTK3 LPAR5 LPIN1 LPXN LRATD2 LRBA LRFN3 LRIG1 LRRC14 LRRC20 LRRC45
LRRC8C LRRN3 LSM4 LTBP4 LTK LUC7L LUZP1 LY9 LYNX1 LYPD2 LZTR1 LZTS2 MAB21L2 MADD MAGED4 MAGED4B MAGOHB MAMSTR MAN1B1 MAN1C1 MAP2K5 MAP3K4 MAP3K9 MAP4K1 MAPKAPK5
MAPKBP1 MARCHF9 MATK MBTPS1 MCCC1 MCOLN2 MCPH1 MCRIP2 MDN1 MEAF6 MECR MEGF8 MESD METRN METTL16 MEX3C MFNG MFSD6 MFSD6L MGMT MICA MINAR1 MMAB MMP23B MON1A
MOV10 MPP2 MPP3 MPPED2 MPRIP MPZ MRGPRX3 MRI1 MRM2 MRM3 MRPL9 MRPS27 MRTFB MSANTD2 MSL3B MTA1 MTA3 MTERF2 MTERF4 MTMR9 MTR MVK MX1 MYBL1 MYCL
MYO19 MYO1G MYRF NAA80 NAALADL1 NARS2 NAT9 NAXE NBPF11 NCAPH2 NCBP2 NCDN NCKIPSD NCOR2 NCR3 NDRG2 NDUFA10 NDUFA9 NELFA NELFCD NELL2 NEURL1 NFATC1 NFATC2 NFATC2IP
NIPA1 NIPAL3 NKRF NKX6-3 NLRC3 NLRP4 NMT2 NMUR1 NNAT NOD1 NOL6 NOL9 NOM1 NOP16 NPIPA8 NPIPB3 NPIPB5 NPIPB7 NPRL2 NR1D1 NR1D2 NR3C2 NRROS NSG1 NSMCE3
NSMCE4A NSMF NSUN4 NTN4 NUDCD3 NUP210 NUP93 NXPE2 OAS2 OAS3 OBSCN OCM OGG1 OR2A42 OSBPL3 OSGEP OTUB2 OTUD7A OXCT1 OXNAD1 P2RY10 P4HTM PACS1 PACS2 PAIP2B
PAQR8 PARP16 PARP2 PARS2 PATZ1 PAXX PBX4 PCDH12 PCDHGA7 PCDHGA9 PCDHGB1 PCDHGB3 PCID2 PCNX2 PCSK7 PCYOX1L PCYT2 PDCD2L PDCD7 PDE9A PDGFB PDGFD PDRG1 PDZD2 PDZD4
PEA15 PEDS1 PELP1 PER3 PEX10 PEX26 PGAP3 PHC1 PHETA1 PHF1 PHF10 PHF19 PHLDB2 PHLDB3 PID1 PIEZO1 PIGP PIGT PIK3C2B PITPNC1 PJA1 PJVK PKD1 PKNOX2 PLA2G7
PLAAT4 PLCB1 PLCD1 PLCG1 PLCH2 PLCXD2 PLD4 PLEKHA1 PLEKHA8 PLEKHF1 PLEKHG4 PLEKHO1 PLXDC1 PLXNA1 PLXNA3 PMCH PMPCA PNMA3 PNPLA7 POLGARF POLR1E POLR3H POLRMT POMGNT1 PORCN
POU3F1 POU5F1B POU6F1 PPAN-P2RY11 PPARGC1B PPIAL4H PPIH PPIL2 PPIP5K1 PPM1J PPM1K PPP1R13B PPP1R16B PPP1R37 PPP1R3F PPP1R9B PPP2R2B PPP3CC PPP5C PRAMEF19 PRDM11 PRDM13 PRDM15 PRKCH PRKCQ
PRKRA PRKX PRLR PRMT6 PRMT7 PRR29 PRR5L PRRC2B PRSS2 PRSS22 PSMG4 PTCD2 PTCH1 PTGDR PTGER4 PTGES2 PTPDC1 PTPN13 PTPN5 PTPN7 PTPRB PTPRCAP PTPRM PUF60 PVRIG
PWP2 PWWP3A PYDC1 PYGO2 PYHIN1 PZP QDPR RAB11FIP3 RAB26 RABEP2 RABL2A RABL2B RAD51D RAPH1 RARG RASA3 RASGRF2 RASGRP1 RASSF1 RASSF7 RBFA RBFOX2 RBM14-RBM4 RBM19 RBM28
RBMX RCC1L RDH13 RFTN1 RFX5 RGS12 RHOF RHOH RIMBP3 RIPOR1 RLN1 RNASEH2B RNF121 RNF125 ROBO3 RORA RORC RPAIN RPP38 RPSA2 RPTOR RRAS2 RRP15 RRP1B RRP7A
RRP8 RSAD1 RTKN RTL10 RTL6 RTN1 RTP4 RUNX3 RUSC1 RUSF1 RUVBL1 S1PR5 SAMD3 SAMD4A SARDH SARM1 SBK1 SCML1 SCML4 SCNN1D SDR39U1 SEC14L2 SELENOM SEMA4F SEMA6A
SEPTIN1 SEPTIN6 SEPTIN8 SEPTIN9 SERPINB9 SERPIND1 SERPINF1 SEZ6L SF3A3 SFMBT1 SGCD SGSM1 SGSM2 SH2B1 SH2D1B SH2D2A SH3D19 SH3PXD2A SH3YL1 SHD SHF SHISAL2A SHQ1 SIAH3 SIDT1
SIGIRR SIRPG SKAP1 SKIC8 SLAMF1 SLAMF6 SLAMF8 SLC12A5 SLC1A7 SLC22A3 SLC25A1 SLC25A25 SLC25A4 SLC26A1 SLC29A2 SLC29A3 SLC2A13 SLC2A4RG SLC35G5 SLC37A4 SLC38A1 SLC41A1 SLC44A4 SLC46A1 SLC4A10
SLC4A3 SLC4A4 SLC4A7 SLC5A2 SLC5A6 SLC6A20 SLC7A6 SLC7A6OS SLFN12L SLFN5 SLFNL1 SMAD3 SMAD7 SMG9 SMKR1 SMPD4 SMYD3 SMYD4 SNAP47 SNED1 SNRPA SNRPN SNTA1 SOCS4 SORBS3
SOX10 SOX12 SP140 SP140L SPATA20 SPDYE1 SPDYE21 SPDYE3 SPINDOC SPNS1 SPOCK2 SPON1 SPON2 SPRED1 SPRN SPRYD4 SPTAN1 SRMS SRSF7 SSBP4 ST3GAL5 ST6GAL1 STARD9 STAT4 STEAP1B
STK25 STK39 STMN3 SULT2B1 SUN1 SYMPK SYNGAP1 SYSRN SYT15B SYT17 SYTL2 TACR1 TAF3 TAGLN TAMM41 TANK TARP TARS3 TASOR2 TBC1D10A TBC1D10C TBC1D22A TBC1D24 TBX21 TCAF1
TCERG1 TCF7 TCOF1 TCP11L1 TDP1 TDRD6 TDRKH TEDC1 TEF TELO2 TEP1 TESK1 TEX264 TEX52 TFAP2E TGFB3 TGFBI TGFBR3 TGM3 THAP4 THEM6 THOC3 TIAM1 TIFAB TIGIT
TIPE1 TJAP1 TLDC2 TLE2 TLR7 TMC6 TMC8 TMCO4 TMED3 TMEM109 TMEM116 TMEM120B TMEM132C TMEM135 TMEM163 TMEM177 TMEM201 TMEM204 TMEM218 TMEM219 TMEM229B TMEM268 TMEM35B TMEM42 TMEM63A
TMEM86A TMEM8B TMTC4 TNFRSF10A TNFRSF25 TNFRSF4 TNFSF12 TNIK TOMM40 TOP3B TOP6BL TOX TP53 TP53BP1 TP53I13 TPM2 TPP2 TPPP TPPP3 TPRG1 TRABD2A TRAF1 TRAF5 TRANK1 TREX2
TRIB2 TRIM17 TRIM32 TRIM35 TRIT1 TRMT2A TRMT2B TRMT44 TRMT61A TSEN15 TSEN54 TSHZ1 TSNARE1 TSPAN32 TSPAN4 TSPOAP1 TSTD2 TTC22 TTC34 TTC39C TTC5 TTYH2 TUBA3D TUBB4A TUBGCP6
TXLNG TYSND1 TYW1B UBAP1L UBASH3A UBE2D4 UBE2E2 UBFD1 UBQLN4 UCN3 UGT2A3 UGT2B11 ULK2 ULK3 UPK3A UQCC1 UQCC2 URGCP URM1 USP28 USP36 USPL1 UST UTP25 UTRN
UXT VASH1 VEZT VILL VMA22 VPS52 VWC2L WDR11 WDR27 WDR6 WDR86 WFS1 WHRN WNT1 WNT7A XCL1 XPNPEP1 XYLT2 YDJC YPEL1 ZAP70 ZBED2 ZBED4 ZBTB24 ZBTB25
ZBTB39 ZBTB4 ZBTB40 ZC3H12D ZC3HC1 ZC4H2 ZCCHC18 ZDHHC1 ZDHHC14 ZDHHC24 ZDHHC8 ZFHX3 ZFP28 ZFP36L2 ZFP41 ZFP64 ZFPM1 ZFYVE28 ZMAT4 ZMIZ2 ZMYM3 ZNF132 ZNF134 ZNF142 ZNF154
ZNF16 ZNF202 ZNF212 ZNF225 ZNF234 ZNF248 ZNF251 ZNF256 ZNF266 ZNF275 ZNF280B ZNF286A ZNF287 ZNF304 ZNF331 ZNF337 ZNF345 ZNF347 ZNF385A ZNF385B ZNF395 ZNF417 ZNF419 ZNF45 ZNF469
ZNF48 ZNF500 ZNF512 ZNF528 ZNF541 ZNF543 ZNF547 ZNF549 ZNF551 ZNF568 ZNF575 ZNF579 ZNF585B ZNF600 ZNF606 ZNF607 ZNF619 ZNF626 ZNF649 ZNF671 ZNF691 ZNF703 ZNF71 ZNF75A ZNF76
ZNF772 ZNF786 ZNF792 ZNF80 ZNF827 ZNF831 ZNF853 ZNF875 ZNHIT6 ZSCAN18 ZSCAN20 ZSCAN22 ZSCAN25 ZXDA ZXDB
